Organism: Homo sapiens
Source: Harmonizome dataset Tahoe Therapeutics Tahoe 100M Perturbation Atlas
Set type: drug perturbation
Association: gene-drug perturbation associations by differential expression of gene following drug perturbation
Measurement: gene expression by RNA-seq

Increased expression (100):
SOD2 HSP90AB1 EEF2 MYH9 EEF1A1 HDAC9 NAV2 FN1 HIVEP2 FLNA DCBLD2 SPTBN1 ARRDC3 RPL3 IGFN1 SMAD3 APLP2 PLOD2 FTH1 HSP90AA1 AHR PPP1R15A TNIP1 NPM1 EIF4G2
HUWE1 YBX1 PCBP2 MYOF USP9X NFATC2 RPL4 HSPA8 ZMIZ1 SOX9 LOC112694756 MBNL2 TPM3 TRIO ETS1 MSN RPL7 NEDD4L BIRC3 TAPBP EZR EDIL3 P4HA1 LAMP2 EEF1G
RFX3 RPS4X DUSP10 IFIT1 ANXA1 HSPD1 PABPC1 MBNL1 ANKRD28 FXR1 MX1 FNDC3B RPS2 GOLGB1 DSTN ZSWIM6 AHNAK SHB CRIM1 STAT1 VCAN GLS2 RACK1 GBE1 OPTN
DYNC1H1 UBA6 PRKDC LDHA CD164 MKI67 HNRNPA1 PHC3 CENPF JMJD1C FNIP1 SPAG9 PKM SVIL DSPP EPB41L2 GPR176 NONO IFIT2 SRRM2 CTNNB1 SERPINE1 IPO7 SAMD9 FAT1

Decreased expression (100):
- VIM (vimentin)
- HLA-B (major histocompatibility complex, class I, B)
- TPT1 (tumor protein, translationally-controlled 1)
- GAPDH (glyceraldehyde-3-phosphate dehydrogenase)
- IER3 (immediate early response 3)
- TMSB10 (thymosin beta 10)
- FTL (ferritin light chain)
- FRMD4A (FERM domain containing 4A)
- AKAP12 (A-kinase anchoring protein 12)
- SPARC (secreted protein acidic and cysteine rich)
- PTMA (prothymosin alpha)
- ZMYND8 (zinc finger MYND-type containing 8)
- MARCKS (myristoylated alanine rich protein kinase C substrate)
- IGFBP3 (insulin like growth factor binding protein 3)
- RPL35A (ribosomal protein L35a)
- GLIS3 (GLIS family zinc finger 3)
- ADM (adrenomedullin)
- IQCJ-SCHIP1 (IQCJ-SCHIP1 readthrough)
- RPS24 (ribosomal protein S24)
- SCD (stearoyl-CoA desaturase)
- MT2A (metallothionein 2A)
- WSB1 (WD repeat and SOCS box containing 1)
- PAPPA (pappalysin 1)
- COL1A1 (collagen type I alpha 1 chain)
- BTG1 (BTG anti-proliferation factor 1)
- P4HA2 (prolyl 4-hydroxylase subunit alpha 2)
- RPL37A (ribosomal protein L37a)
- RPLP2 (ribosomal protein lateral stalk subunit P2)
- HLA-A (major histocompatibility complex, class I, A)
- RPS21 (ribosomal protein S21)
- RAI14 (retinoic acid induced 14)
- NDRG1 (N-myc downstream regulated 1)
- GNAS (GNAS complex locus)
- RPS6 (ribosomal protein S6)
- AGAP1 (ArfGAP with GTPase domain, ankyrin repeat and PH domain 1)
- EGR1 (early growth response 1)
- EIF1 (eukaryotic translation initiation factor 1)
- TANC2 (tetratricopeptide repeat, ankyrin repeat and coiled-coil containing 2)
- ABCA1 (ATP binding cassette subfamily A member 1)
- DIAPH2 (diaphanous related formin 2)
- CTSD (cathepsin D)
- HMGA2 (high mobility group AT-hook 2)
- RPLP1 (ribosomal protein lateral stalk subunit P1)
- BASP1 (brain abundant membrane attached signal protein 1)
- CDH13 (cadherin 13)
- RPL9 (ribosomal protein L9)
- SFRP1 (secreted frizzled related protein 1)
- RPS13 (ribosomal protein S13)
- CLMP (CXADR like cell adhesion molecule)
- RPL31 (ribosomal protein L31)
- PGK1 (phosphoglycerate kinase 1)
- FBXO11 (F-box protein 11)
- ENO2 (enolase 2)
- RPL38 (ribosomal protein L38)
- ARFGAP3 (ARF GTPase activating protein 3)
- RPL7A (ribosomal protein L7a)
- RPL36A (ribosomal protein L36a)
- KPNB1 (karyopherin subunit beta 1)
- RPS23 (ribosomal protein S23)
- TMSB4X (thymosin beta 4 X-linked)
- ARL4C (ARF like GTPase 4C)
- SLC38A1 (solute carrier family 38 member 1)
- SLC38A2 (solute carrier family 38 member 2)
- GRIN2A (glutamate ionotropic receptor NMDA type subunit 2A)
- TMEM132D (transmembrane protein 132D)
- ZFP36L1 (ZFP36 like 1 zinc finger CCCH-type)
- TFPI (tissue factor pathway inhibitor)
- RPL34 (ribosomal protein L34)
- GNB1 (G protein subunit beta 1)
- S100A9 (S100 calcium binding protein A9)
- ACTG1 (actin gamma 1)
- COL1A2 (collagen type I alpha 2 chain)
- UGCG (UDP-glucose ceramide glucosyltransferase)
- RABGEF1 (RAB guanine nucleotide exchange factor 1)
- CD63 (CD63 molecule)
- RPL19 (ribosomal protein L19)
- CAVIN1 (caveolae associated protein 1)
- NABP1 (nucleic acid binding protein 1)
- PTPN12 (protein tyrosine phosphatase non-receptor type 12)
- BNC2 (basonuclin zinc finger protein 2)
- RPS8 (ribosomal protein S8)
- NAV1 (neuron navigator 1)
- IFI16 (interferon gamma inducible protein 16)
- RPS10 (ribosomal protein S10)
- KRT19 (keratin 19)
- ATRX (ATRX chromatin remodeler)
- VDAC1 (voltage dependent anion channel 1)
- SDK1 (sidekick cell adhesion molecule 1)
- UBE2E2 (ubiquitin conjugating enzyme E2 E2)
- RPS29 (ribosomal protein S29)
- DLG1 (discs large MAGUK scaffold protein 1)
- ACSL4 (acyl-CoA synthetase long chain family member 4)
- ARPC2 (actin related protein 2/3 complex subunit 2)
- RPS27A (ribosomal protein S27a)
- ABI3BP (ABI family member 3 binding protein)
- FRMPD4 (FERM and PDZ domain containing 4)
- CTSB (cathepsin B)
- RPS25 (ribosomal protein S25)
- IFI6 (interferon alpha inducible protein 6)
- PITPNC1 (phosphatidylinositol transfer protein cytoplasmic 1)

Gene list: BI-3406_SNU-423
BI-3406 perturbation in SNU-423 cell line (Tahoe Therapeutics)
